Organism: Mus musculus
Source: Enrichr library RNAseq Automatic GEO Signatures Mouse
Set type: genes differentially expressed between conditions of a GEO RNA-seq study

Up-regulated or higher (250):
Zfp353-ps, Mrgprx2, Zscan4e, Eif1ad15, Eif1ad6, AF067061, Tdpoz4, Zfp560, Epm2a, Tnfrsf22, Tdpoz1, Spz1, Gm5699, Pramel56, Eif1ad13, Gm12623, Stk32c, Eif1ad9, Obox4-ps33, Cdc5lrt9, Gm4565, Dennd4c, Trim75, Naalad2, Nfam1,
Sdhaf3, Gabra1, RP24-560O24.2, Gm21149, Gm4782, Chrm3, Abcb5, AC168977.1, Gm5852, Kdm5d, Stox1, P4ha2, Phf11a, Hddc3, Gm13360, Gm5543, Rpia, Spopfm3, Echdc3, Cwc22rt5, Cwc22, Mgll, Usp17lb, Gm6189, BC147527,
Os9, Gpbp1l1, Lmx1a, Tbc1d12, Tmc5, Sp140, Dcc, Cspg4, Zfp352, Usp17lc, Alyreffm16, Dcdc2c, BC061212, Pramel49, Kdm4dl, Gm5890, Pclo, Gm17895, Nelfa, Eif1ad5, Serpinb8, Ddr2, Tcstv6a, Zscan4a, Cd200r1,
Msantd5f3, Sp110, Pgcka1, Tcstv3, Dhtkd1, AC133103.1, Tsen2, Cwc22rt4, Spdye4b, Apol7b, Sp110-ps1, Mplkipl1, Alyreffm4, Gm11543, Gm9113, Zscan4b, Gm12183, Gm21037, Eif1ad7, Gm7957, Eif4a3l1, Gm9131, Gm5837, AC244694.1, Slc25a20,
Tcstv2b, AF067063, Tcstv1b, Lonrf3, Alyreffm15, Gm4513, Acy3, Gm5157, Gm13228, Gm5989, Gm5576, C1d, RP24-370L8.4, Ric3, Slfn2, Eif1ad19, Atpsckmt, Eif1ad10, Gm18765, Cwc22rt1, Gm15455, Tdpoz8, Gm4971, Rimklb, Zscan4d,
Ankrd22, Vmn1r-ps128, Nat8f2, Pramel31, RP24-152F23.1, Cdc5lrt5, Cdc5lrt6, Cep57l1, Cwc22rt2, Gm16332, Gm13498, Or2y7, Usp17le, Ercc4, Eif1ad8, Spesp1, Fundc1, Neto2, Dhcr7, Gm5117, Gm21358, Alyreffm5, AC133095.2, Adgrl3, Ift70b,
Hspa1a, Gm21542, AC125149.3, Fam90a1a, Or1e1c, Gm16478, Pramel24, Pdgfrl, Gm21244, Prkch, Fbxo15, Bcar3, Gm5541, Tmem92, Fgf1, 1810062G17Rik, Cwc22rt7, Gm5939, Gm13106, Lgals4, Tcstv5a, Zscan4f, Uap1, Scamp1, Tcstv1a,
Usp17la, Spopfm1, Eif4a3l2, Alyreffm17, BC080695, Pierce2, Gm8038, Pramel16, Fam124a, Tdpoz3, Cpb2, Gm7104, Tacr3, Gm4982, Papss1, Cwc22rt6, Srpk2, Duxbl1, Gm21036, Pramel28, Cntnap3, AC132444.1, Pramel17, Cacna1s, Gm15280,
Gm9043, GM21293, Klhl6, Obox4-ps28, Eif1ad14, Gm8711, Dhx33, Gm11960, Speer4a1, Pramel11, Gm9121, Pramel18, Eif1ad4, Ubtfl1, Robo1, Usp17ld, Peds1, Rdh1, Spopfm2, Mbd5, Inpp4b, Csrnp3, Tcstv2c, Tmem72, Pramel36,
Limch1, Lonp2, Glrx2, Zscan4c, RP24-351P7.8, AC140365.1, Gm12626, Sp140l2, Atp6-ps, Eif1ad3, Dnah7c, Mcm9, Gm4781, Arg2, Pramel50, AU015228, Ccser1, Pramel3e, Oog1, Pramel19, Alyreffm14, Prkcq, Adh7, Alyreffm13, Hexd

Down-regulated or lower (250):
Trim34b, Pla2g2f, Acat3, Gm11249, Ralb, Trim2, Obscn, Proc, Gm4724, Podxl, Polr2e, Anxa8, Rpl18a, Pigyl, Bbs7, Slc25a26, Rhox2a, Tspyl3, Rps26, Elf3, Gm6039, Hyal2, Ddx23, Gm3636, Ccnd1,
Hydin, Cbx3-ps6, Rpl7a-ps3, Rbm38, Gm13036, Exosc10, Gm17383, Cdk2ap1rt, Mthfsl, Nudt3, Mxra7, Bcl2l1, Eif3b, RP23-145I16.3, Ctsw, Zfp969, Prss35, Gm14288, Vcp-rs, Rab27a, Uba52rt, Atp5f1d, Pglyrp1, Ldha, Dclk2,
H2ac23, Pkd2l2, Rpl7a-ps7, Gpr179, Myh3, Gm13680, Akap12, Nudt16l1, Ndufa8, Pld3, Crmp1, Xlr5c, Rhox5, Lsm4, Kctd21, Cacna1c, Gjb4, Zfp846, Btnl7-ps, Nkx6-2, Ptch1, Ndufa5, Gm3558, Ccnb2-ps, Gm10269,
Commd4, Fabp3, Taf4, Scd2, Gm16288, Cachd1, Rara, Myo10, Klf2, Stc2, Ing1, Klhl8, Gm15645, Gm6750, Mrpl22, Gm20662, Eno1b, Arid4a, Gm14633, Fam117b, Pdk2, Cd109, Klhdc3, Traf3ip2, Tfap4,
Chchd10, Trh, Pgap1, Khdc3, Gm14176, 1500011B03Rik, Whamm, Rpl28, Vwa1, Jag1, Erdr1x, Brpf3, Cbr1, Pex11a, Cdc37, GM28285, Lamtor3l, A730049H05Rik, Npm3-ps1, Scamp3, Phlpp1, Hk1, Exosc8, Pakap, Ankrd35,
Mrip-ps, GM26602, Cdkn1a, Arhgef3, Kank2, Gm8206, Afg3l1, Golim4, Dhrs4, Sh3bp5, Dok2, Lrig3, Dhx38, Xlr3c, Lefty2, Gm20479, Gm7964, mt-Co2, Armcx1, Nr1d1, Rps16-ps2, Mrps5, Tnip1, Prr5, Tada2a,
Kctd15, Ppard, Lars2, Gmeb2, Gm14444, Clic1, Eif2b2, Xlr3a, Ada, Cers1, Gm4617, Gm5931, Gm12929, Rasgef1a, Gm5451, Epas1, Nefm, Rpl17-ps8, Aunip, Slc15a4, RP24-545I11.1, Dnah8, Nefl, Cltb, Arsb,
5730409E04Rik, Coq7, Cplx1, Alpl, Gm5900, D030025P21Rik, Aimp2, Palm3, Arhgap9, Clpp, S1pr1, Prr13, Prmt5, Ddx19a, Spic, Gm10819, H2-Eb1, Wdr35, St3gal5, Rfx2, Gm7887, Slc5a1, Gm8258, Gm27021, Tmem40,
Nudt15, GM20671, Zfp428, Timp1, Ftl1-ps2, Scn3b, Sap30l, Anapc2, Gm6311, B3galt4, Ppp2r2c, Rprm, Gm14418, Catip, Larp7-ps, Pdlim1, Mdh2, Gm13340, Gm14305, Mast4, Tubb3, Klk1, Foxi3, Gm7803, Gm11353,
Pip5k1b, Gm5844, Pmm1, Gm14017, Mitf, Epha4, Nefh, Smtnl1, Crip2, Gm7902, Tdpoz6, Ptp4a3, Mad2l2, Acp5, Pcolce2, Gtf3c5, Gpx2, Tmsb10, Dcdc2a, Erlin1, Camk2b, Sbsn, Zfp967, Card6, Epha1

Gene list: Mdux Dux4 Mervl Hervl GSE85627 4
Study: GSE85627
